Organism: Homo sapiens
Source: Enrichr library LINCS L1000 Chem Pert
Set type: genes differentially expressed after treatment with a drug or compound
Resource: https://clue.io/

Up-regulated or higher (81):
AAK1, ACTB, ADAM10, ADRB2, AIMP2, AKR1C1, ANKRD36BP2, ARHGAP28, ARL6IP4, ATF4, ATP2C1, B4GALT1, BAHD1, BATF, BNC2, BOP1, BRCA1, C5, CA12, CACNB1, CALM1, CASP10, CBFA2T2, CCDC22, CCL5,
CD4, CD40, CDC14B, CDK2, CENPE, CHCHD7, CHD3, CLPX, COPS8, CRB1, CRYZ, CYP2J2, CYP3A43, DICER1, DLGAP1, DLGAP4, DNTTIP2, DSG2, DSP, EAPP, EHMT1, EIF4B, ELAVL1, ELK4, ENPP1,
EP400, FGFR2, GABBR2, GAR1, GOLGB1, HEMK1, HLA-DRA, ISYNA1, MELK, MIF, NAXD, NOTCH1, NQO2, OXA1L, PLXNA1, PODXL, PPP1R14B, PRB1, PSMB10, RETREG2, RIMS2, RNASEH2A, RPL18, SLC22A1, SLC25A14,
SLC3A2, SPPL2B, SQLE, SSTR3, TMEM230, ZSCAN2

Down-regulated or lower (54):
- AASS (aminoadipate-semialdehyde synthase)
- ADAP1 (ArfGAP with dual PH domains 1)
- ADCK2 (aarF domain containing kinase 2)
- ADRA1A (adrenoceptor alpha 1A)
- ALOX5AP (arachidonate 5-lipoxygenase activating protein)
- ANAPC5 (anaphase promoting complex subunit 5)
- ANK2 (ankyrin 2)
- ANKRD34C (ankyrin repeat domain 34C)
- ARHGAP19 (Rho GTPase activating protein 19)
- ARHGAP28 (Rho GTPase activating protein 28)
- ATP8B2 (ATPase phospholipid transporting 8B2)
- BAZ2A (bromodomain adjacent to zinc finger domain 2A)
- COCH (cochlin)
- COL4A3 (collagen type IV alpha 3 chain)
- CTRB2 (chymotrypsinogen B2)
- DDX28 (DEAD-box helicase 28)
- DEFB1 (defensin beta 1)
- DHX29 (DExH-box helicase 29)
- DNAJB2 (DnaJ heat shock protein family (Hsp40) member B2)
- DTNA (dystrobrevin alpha)
- ECPAS (Ecm29 proteasome adaptor and scaffold)
- EIF3M (eukaryotic translation initiation factor 3 subunit M)
- FAM234B (family with sequence similarity 234 member B)
- GMFB (glia maturation factor beta)
- HAVCR1 (hepatitis A virus cellular receptor 1)
- HIC2 (HIC ZBTB transcriptional repressor 2)
- IFNA14 (interferon alpha 14)
- IFT74 (intraflagellar transport 74)
- IFT81 (intraflagellar transport 81)
- IGF2R (insulin like growth factor 2 receptor)
- IL16 (interleukin 16)
- INPP5D (inositol polyphosphate-5-phosphatase D)
- ITPR1 (inositol 1,4,5-trisphosphate receptor type 1)
- KCNK5 (potassium two pore domain channel subfamily K member 5)
- KIAA0319L (KIAA0319 like)
- KIF18B (kinesin family member 18B)
- KIRREL1 (kirre like nephrin family adhesion molecule 1)
- KLHL27 (kelch like family member 27)
- KLK13 (kallikrein related peptidase 13)
- MIS18A (MIS18 kinetochore protein A)
- MTCL1 (microtubule crosslinking factor 1)
- MVB12B (multivesicular body subunit 12B)
- NR0B2 (nuclear receptor subfamily 0 group B member 2)
- OR10J1 (olfactory receptor family 10 subfamily J member 1)
- OSM (oncostatin M)
- PNLIPRP2 (pancreatic lipase related protein 2 (gene/pseudogene))
- PPP1CA (protein phosphatase 1 catalytic subunit alpha)
- PRR5 (proline rich 5)
- SNHG20 (small nucleolar RNA host gene 20)
- SYNRG (synergin gamma)
- TBC1D1 (TBC1 domain family member 1)
- TBPL1 (TATA-box binding protein like 1)
- VIPAS39 (VPS33B interacting protein, apical-basolateral polarity regulator, spe-39 homolog)
- WASHC3 (WASH complex subunit 3)

Gene list: CPC015 HT29 6H-protriptyline hydrochloride-10.0
